GPR152 knockdown 96h HA1E
Homo sapiens, Enrichr library L1000 Kinase and GPCR Perturbations

Set type: genes differentially expressed after knockdown, knockout, mutation or overexpression of the named gene
Resource: https://clue.io/

Up-regulated or higher (300):
ACACB, ACTR8, ADAM15, ADCY1, ADGRE1, AGAP1, AIRE, ANGPT4, ANKRD26, ANKRD34C, ANO2, AP3B2, APBA1, APBB3, APLP2, APOBR, ASTE1, ATG3, ATP10B, BCL7A, BEST1, BICRAL, C2orf68, C3orf36, CACNB4,
CCDC177, CCL22, CCNF, CCNG2, CCPG1, CCT8L2, CDA, CDC25A, CDC42BPB, CDK20, CDX1, CEP63, CHRNA6, CLPX, CMA1, CNTNAP3B, COA7, COL9A1, COQ8A, CPSF4, CREBBP, CROCC, CRTAM, CTRL, CXCL6,
CYRIA, CYTH4, DAB1, DDAH1, DDIT4, DDX31, DEFA6, DENND4B, DGCR6L, DHODH, DHRS2, DHX34, DKFZP547G183, DNAAF2, DNAJC8, DRC11, DUS4L, EFHC2, EFNB1, EIF2AK3, EIF3F, EIF3H, ELP6, EMX1, EPB41,
EPHA4, ERBB3, ERCC8, ERI3, ESR1, FAM86B1, FBXO22, FKBP8, FLJ20712, FOXL1, FRAT1, FXN, FZD4, GAD2, GALK2, GBX2, GCLM, GH1, GNAI3, GOLGA6A, GPN3, GPR31, GRM1, GSK3A, H1-6,
H2AC17, HILPDA, HLA-DPA1, HMGA1, HS3ST1, HSPA1A, HTN1, HTR5A, HYDIN, IFT74, IGHG1, IGKV1-5, IGKV4-1, IL10, IL25, INPP4A, IQCE, ISG20L2, ITGA2, ITPKA, KCNA1, KCNAB1, KCNJ9, KCNN2, KIAA0319L,
KIAA0408, KIF15, KIRREL1, KLHL18, KLHL20, KLHL9, KNOP1, KRT37, L2HGDH, LAMC2, LAP3, LCN1, LCN2, LOC100130354, LOC100131510, LOC100507009, LOC100507619, LRRC3, LRRC32, MAGOH2P, MAPK10, MAPK11, MAPK7, MAPK9, MAST2,
MATN1, MEOX2, MMP16, MMRN2, MOGAT2, MOK, MRPL20, MRPL46, MX1, MYO1F, MYO7B, MZF1, NAA40, NAT9, NDUFAB1, NES, NEURL1, NFKB2, NGRN, NIPSNAP2, NLK, NOL6, NR5A1, NTAQ1, OAZ1,
ODAD2, OR11A1, OR1F2P, OR2F1, OR7A10, OTUD4, P2RY13, PBX1, PCDHB13, PCNP, PDE7B, PDGFRB, PFKFB1, PIK3CD, PIK3R3, PIP5K1C, PLEKHO1, POFUT2, POLD3, POLM, POU5F1P4, PPM1A, PPP1R13L, PPP1R9A, PRDM10,
PRDM5, PRDM9, PRKAB1, PRKCE, PRKCH, PRL, PSG1, RAC2, RALBP1, RAPGEF2, RASIP1, RBBP9, RGS12, RGS3, RIC8B, RINT1, RLIG1, RNF17, RNF24, RPIA, RPL13P5, RPL19, RPL28, RPL7, RPLP1,
RPP40, RPS27, RWDD3, RYR2, SACK1E, SAMHD1, SAXO6, SBF1, SHANK1, SIN3B, SIRT1, SLC12A5, SLC1A4, SLC24A1, SLC2A4RG, SLC34A1, SLC7A2, SLCO1A2, SNIP1, SNRNP70, SNTB2, SPIDR, SRPK1, STEAP1, STK10,
STX6, STXBP5L, SYNJ2, SYT12, TAF1A, TAS2R4, TASOR, TBR1, TCF7, TGFB3, TGOLN2, TMEM127, TMEM14B, TMEM63A, TMEM8B, TNNI3K, TOP3A, TOX4, TRHDE, TRIM5, TRIM52, TRPV2, TUBB7P, TULP1, TULP3,
UBIAD1, UBQLN4, USP3, UTP14C, UTP25, VASH2, VPS53, WDHD1, WDR73, WIF1, WSB2, WTAP, ZFP30, ZIC4, ZNF197, ZNF227, ZNF280D, ZNF324B, ZNF518A, ZNF576, ZNF592, ZPR1P1, ZSCAN12, ZSCAN32, ZSCAN9

Down-regulated or lower (300):
ABCF3 ABO ACRV1 ACTN4 ACTR1A ADAM20 ADAM5 ADCY10 ADCYAP1R1 ADRA1A AGA AGFG1 ALDH1B1 ANAPC5 ANO10 APC2 ARAP2 ARL4D ARMC8 ASCC1 ATP1B4 ATP2A3 ATP2B3 ATP6AP1 BMP8A
BMP8B BOP1 BPESC1 C11orf24 CALD1 CAPG CASKIN2 CASZ1 CCDC33 CCL16 CCZ1B CD79A CD81 CDCA4 CDK16 CDKN2D CDS2 CERS2 CES1 CFAP410 CFL1 CINP CLIC4 CLIP1 CNTNAP2
COX17 CPLANE1 CRAT CUL4B CYP2U1 CYTH3 DAP DGKZ DHTKD1 DIAPH2-AS1 DLGAP2 DLX6 DNAI1 DNAJB12 DPF2 EDAR EMCN EPOR ERBB2 ERGIC3 ERVMER34-1 EZR FAM216A FARSA FBXL6
FGA FGB FGF6 FGFR2 FILIP1L FKBP1B FKRP FLJ13224 FOLH1 FOXO1 GABRG3 GDNF GJA5 GNG12 GNRHR GP6 GPR132 GPR157 GPR50 GRIN2C GTF2I HAUS5 HCG26 HDAC7 HEXA-AS1
HIF3A HIVEP2 HMGXB3 HNRNPA3P1 HR HSPA1L IAPP IFT122 IGFBP7 IGHV5-78 IKBKB IL5RA INSR IRF4 IRF5 ISOC1 ITGA5 JADE3 JPH2 JRK KATNB1 KCNC2 KDM5B KIAA0040 KIDINS220
KRTAP4-7 KSR1 LAMA3 LBR LECT2 LMTK2 LMX1B LNPEP LOC100508797 LOC51145 LRCH3 LSR LTC4S LYPLA2P1 MAGEB3 MAGEB4 MAP7 MAPK8IP3 MCM5 MCRS1 MDFI METAP1 METTL25B MFGE8 MIA2
MMP24 MMP26 MRM2 MRPS31 MS4A5 MST1L MTMR1 MTMR12 MYH11 MYL9 N4BP2L1 N4BP3 NACA2 NDUFA2 NDUFB4 NELFCD NEO1 NEU2 NLGN4Y NME1 NOL9 NOP14-AS1 NRG2 NSUN6 NTN3
NUDC NUP85 NUP93 NXN OR1A1 OR3A2 OR7C1 OSM P2RY10 PAK2 PALLD PARD3 PBRM1 PBX2 PBX3 PDE6D PDLIM7 PHLDB1 PIK3R4 PIN1P1 PPP2R5A PPT2 PRAF2 PRDM13 PRKAA1
PRKAA2 PRKACG PRKY PROCR PRORP PRPF39 PRY PSME3IP1 PZP QRICH1 RAB3B RAB3GAP2 RBMS2 RDH8 RECQL4 RECQL5 REEP2 REM1 RFC2 RFC5 RHOT2 RIF1 RNF123 RNH1 RPL23A
RPL32 RPL34 RPL41 RPL7A RPS10 RPS18 RPS19 RPS23 RPS24 RPS4Y1 RRH RS1 RXFP3 SATB1 SCAF4 SCLY SCN7A SEC22A SEPHS1 SEPTIN2 SGCA SGCB SH3TC2 SHB SHPK
SINHCAF SLC12A4 SLC18A3 SLC52A2 SLC5A4 SLC6A2 SLC9D1 SLCO1B1 SPAG7 SPAM1 SPARC SPRR2C SREBF2 SRF STXBP2 TACR2 TAGLN TAS2R16 TCF12 TCF3 TF TFDP2 THPO THTPA TLK1
TNFRSF4 TPD52 TPGS2 TPT1 TRAK1 TRAPPC9 TRAV8-3 TUBB6 TUFM UBC UBE4B UBR7 UGDH ULBP2 UNC93A USP19 UTY VCL VEZT VPS13B WBP1L WWTR1 YIPF4 YPEL5 ZDHHC24
